Schizophrenia C0036341 human GSE4036 sample 357
Homo sapiens, Enrichr library Disease Perturbations from GEO

Study: GSE4036
Set type: genes differentially expressed in disease samples or models against controls
Resource: http://www.ncbi.nlm.nih.gov/geo/

Up-regulated or higher (291):
CALM1, EXOC1, PJA2, LOC100506501, FKSG49, PPP2CB, PCDH9, GPR83, H3P6, BAG3, NORAD, EIF3E, SHTN1, RALYL, LOC100272216, MYO5C, ALDOC, MICU3, QSER1, HBB, MT-ND3, DEMA1, ATP6V1F, TMEM106B, DUSP1,
RPL32, KCNAB1, HSPB1, CIRBP, TF, PEG10, MEIS2, NBPF15, ACTB, ENPP2, EGR1, HSPA2, MT2A, DDX39B, NELL2, LOC100131564, MT1HL1, SRP9, TSHZ1, ANKRD20A9P, DKK3, LPL, KHDC4, HPCAL1, MAP3K5,
CPEB4, PCP4, CS, LOC100507625, ABLIM1, NDUFA1, SCN1B, PLP1, SPOCK1, TUBB4A, LOC100286909, COLCA1, EPHX1, SPP1, FBXO21, ZBTB18, PVALB, SOX2-OT, GET1, SYT4, EIF1AX, DDIT4, GOLGA8B, ZBTB16, NBPF14,
MT1H, EPB41L4A-AS1, RPL35, MALAT1, NDFIP1, RTN1, ARHGAP21, MAP1B, EDF1, TPD52, CMBL, HSPA1B, NSG1, ZFPM2, NR4A2, NISCH, RPS14P3, NDRG1, PAX6, PTPRO, NME7, SLC12A5, PKM, USP32P2, CDR1,
RNF11, LOC100506948, UBA2, PCDHGA4, CBLN3, EXPH5, CNBP, GAS7, CLDND1, RASD1, GOLGA8A, CRTAM, PRR35, HMGN3, TOMM20, PRPSAP2, NDUFA5, CXXC5, APLP1, MT1E, ID2, NAP1L3, CALB1, RPS25, IFITM2,
STUB1, TULP4, FXYD6, HLTF, BTG1, USP11, CACNB4, TAFA5, HIF1A, LOC100287576, LEMD3, ZBTB20, PSD3, CST3, LOC285812, DDX17, ITM2B, VBP1, C21orf91, RBFOX1, TTC7B, MT3, MBP, TMEM14C, HLA-DPA1,
HSP90AA1, H4C3, PPP3CA, PAQR6, FOS, CNN3, PPP2R1A, MAP2, PTMA, HBA1, ITPR1, RGS17, RPL39, PDXP, NPTN-IT1, PRRT2, NFKBIA, MKNK2, MT-ND4, LOC91548, H3-3B, RGL1, MLF2, ENO2, SETD1B,
SPOP, ZNF521, EDIL3, RNF146, MTURN, FTL, DDB1, AMER2, LZTS3, TMEM135, MOBP, RPL4, DNAJA4, FZD7, DIRAS2, PHYHIP, CERK, ZNF91, DGKZ, NDUFA13, NRIP1, PLEKHH1, IER2, ARMC1, SLC20A1,
KLHL2, RPL10, ROBO1, GPX4, PKD1P1, CYFIP2, GABRA1, LANCL1, KIF5C, PPP1R1B, EEF1A1P9, TRIM28, CHURC1, RPL24, HLA-A, TRMT11, MATR3, SACM1L, CPLX3, BASP1, RPS26, GFAP, ATP6V0E2, CDIP1, SECISBP2L,
UBE4A, CAMK2B, PNMA8A, RPL8, HSPD1, ANK3, SATB1, RBFOX3, ABLIM3, MXI1, PRKCZ, NPIPB5, CALM2, BTBD3, GNAS, PPP3CB, ANKRD36B, MT1X, ZNF292, MT-ND2, GOLGA8H, COX7C, CHD7, SPTBN2, FBXO31,
ZBTB4, CALB2, RAP1GAP2, INPP5A, IFITM3, MIR1244-3, TUBA1A, HSPH1, RAB26, UBTD2, DUT, KBTBD11, MARCHF6, NCKAP1, TRMT112, CLK4, TSC22D1, MT-CO1, RPS20, CLDN11, CTNNB1, RPH3A, LINC01561, NDUFB9, TMEM167B,
UBP1, ATOSA, HSPA1A, C14orf132, ERMN, BRD2, ANLN, TSPYL4, OGT, ARL6IP1, DCXR, ARRDC3, DNAJB1, NPTX1, SYNGR3, TXNIP

Down-regulated or lower (309):
ACADVL, ACTG1, AGT, ALDH1A1, APMAP, ATL1, ATP1A1, ATP1A2, ATP5F1A, ATP5F1B, ATP5F1C, ATP5IF1, ATP5MC3, ATP5PB, ATP6V0C, ATP6V1A, ATP6V1G2, ATP8B2, B2M, BEX1, BEX2, BEX3, BEX4, BEX5, BHLHE22,
C12orf57, C1orf122, CADPS2, CAMKK2, CAP2, CBLB, CBLN1, CCDC152, CCNDBP1, CCNL2, CDK2AP1, CFL1, CHCHD2, CHGB, CHN1, CIAO2B, CLEC4GP1, CLTC, CNRIP1, COL13A1, COX20, COX5A, COX6A1, COX6B1, COX6C,
COX8A, COXFA4, CPE, CRYM, CUTA, CYC1, DBI, DCAF6, DCLK1, DCTN6, DDX1, DNAJB11, DNER, DPYSL2, DSTN, DYNLL1, EEF1A1, EEF1B2, EIF1, EIF3CL, EIF3H, EIF4A2, ELAVL2, EPDR1, FAM107A,
FAM85A, FAT2, GABARAPL2, GABRA6, GABRB1, GAPDH, GASK1B, GHITM, GOT1, GPM6B, GPR158, GPRASP1, GRIA1, GYG1, HACD3, HLA-B, HLA-C, HLA-DRB1, HLF, HMGB1, HMGN1, HNRNPA1P10, HSBP1, HSPA5, HSPA8,
IFIT1, IK, ISCU, JAZF1, JTB, KCNJ16, KCNK1, KIF5A, LAPTM4B, LDHB, LINC01002, LMBRD1, LOC100289333, LOC100505608, LOC100505937, LOC100507328, LOC100509093, LRRC37A4P, LTAP1, MAEA, MAPK6, MDH1, MICAL2, MIR9-2HG, MLLT11,
MORF4, MORF4L1, MRPL33, MRPL53, MT-ATP6, MT-CO3, MTCH1, MXRA7, MYL6, NACA, NAP1L5, NBEA, NBPF1, NCOA4, NDRG2, NDRG3, NDRG4, NDUFA12, NDUFAB1, NDUFB2, NDUFB4, NDUFB5, NDUFB8, NDUFS2, NEAT1,
NEFL, NGRN, NHP2, NPM1, NPTN, NR1D2, NRCAM, NREP, NSA2, OAZ1, OIP5-AS1, OLIG1, OPCML, PABPC1, PAIP2, PCNA, PCNP, PEBP1, PENK, PFKM, PGK1, PHB2, PIGY, PKIB, PMP2,
PNMA1, POLB, PON2, PPA1, PPIA, PPP1CC, PRDX1, PRDX5, PSMD8, PTGDS, PTN, PTPRZ1, PTTG1IP, QNG1, RAB12, RABGEF1, RAN, RAPGEF4, RBM23, RCAN2, RELN, RHOA, RIMS1, RNASEK, RPL10A,
RPL12, RPL13A, RPL13AP6, RPL18AP3, RPL19, RPL21, RPL22, RPL23, RPL23A, RPL26, RPL27, RPL27A, RPL28, RPL29, RPL3, RPL30, RPL31, RPL36A, RPL38, RPL41, RPL6, RPL7A, RPLP0, RPLP0P6, RPS11,
RPS12, RPS13, RPS15A, RPS16, RPS18, RPS2, RPS21, RPS24, RPS27A, RPS3A, RPS4Y1, RRAGD, RSRC2, RTN4, RTRAF, S100B, SAP18, SCG3, SCG5, SCRG1, SEPTIN4, SERINC3, SH3GL2, SLC1A3, SLC25A3,
SLC25A5, SLC25A6, SLC38A1, SLC38A2, SLC4A4, SMIM19, SNAP25, SNHG6, SNRPD3, SNX3, SOD1, SORL1, SPARC, SPARCL1, SPCS2P4, SPHKAP, SPRY2, SRGAP2C, STMN2, STXBP1, SYT1, SYT11, TCEAL1, TCEAL2, TCEAL3,
TCEAL7, TIMP4, TM9SF2, TMA7, TMEM14A, TMEM178A, TMEM230, TMSB10, TMSB4X, TNS3, TPT1, TRAPPC5, TRMT9B, TSPAN13, TSPAN7, TUBA1B, TUBA1C, TUBB2A, TUBB2B, TUBB3, UBA3, UBB, UBE2E3, UFC1, UQCR10,
UQCRC2, UQCRFS1, UQCRH, VSNL1, WDR82, WFDC1, ZIC1, ZNF189, ZP2
